# DDOST

Organism: Homo sapiens
Source: CM4AI KOLF21J CRISPRi Gene Perturbation Atlas, Harmonizome

Up-regulated genes (69):
ABCF3, ADAMTS10, AKIP1, ALG1L2, ARC, ASPHD2, BAP1, CBX7, CCNQ, CDC16, CHST7, CLDND2, CPNE2, CRYGD, CUL5, DIS3, DISP3, EFS, FIGNL2, FTSJ1, GAS6, GNPDA2, GPN3, HID1, IFFO2,
JUND, LDLRAP1, LIG3, LINC02798, LLPH, LRATD1, MAPKAPK3, MTMR12, MYH2, MYO15B, NAAA, NTN4, PCP4, PDE8B, PIGA, PLD2, PLD3, PLEKHG5, PLPPR2, PROSER3, RAB14, RABGAP1, RDM1, RPL39, RPS19,
RPS28, SALL2, SEPSECS, SIPA1, SLC16A1, SMAGP, SMG9, SNRPB, SULT2A1, TMEM106B, TNS3, TUBD1, USP13, ZBTB8B, ZMYND19, ZNF211, ZNF672, ZNF7, ZNF808
